CPC019 A375 6H-BRD-K33045404-10.0
Homo sapiens, Enrichr library LINCS L1000 Chem Pert

Set type: genes differentially expressed after treatment with a drug or compound
Resource: https://clue.io/

Up-regulated or higher (46):
ADCY2 ADH5 AKAP13 AKR1C1 ALOX5AP ANKRD12 ANXA7 APOE ARHGEF6 ASS1 ATF1 ATP6V0C ATXN10 ATXN2L B4GALT4 CARMIL1 CCL5 CENPN CEP68 CLU COPZ2 DBH DLEC1 DNAH3 DTL
EHMT1 ENSA FBXO11 GAPDH GYS1 HNRNPH3 ID4 KIF18B MIA2 NRG1 OLFML2B PTK2B RABEPK SHC1 SKP1 SYNRG ZNF783 ZNF79 ZNHIT2 ZNHIT3 ZNHIT6

Down-regulated or lower (9):
EXT1 PPP2R5D LINC01565 KRT19P2 HLA-DMA SMNDC1 ATP5MJ LPGAT1 ADRA1A
